Organism: Homo sapiens
Source: Harmonizome dataset LINCS L1000 CMAP CRISPR Knockout Consensus Signatures
Set type: gene perturbation
Association: gene-gene associations by differential expression of gene A following perturbation of gene B
Measurement: gene expression by L1000 assay

Increased expression (250):
POSTN XIC GREM1 PEG10 ZEB1 RARRES1 TRIM22 GAS1 IKZF1 ZMAT3 SOD2 MTUS1 PROM1 MGLL CLU ASAP2 CTSA C3 PLXNC1 PLAAT4 SGK1 PI3 PDGFRL CD74 CHI3L1
ABLIM1 NT5E SRGN SH3BGRL DHDDS DOCK9 PXDN COL15A1 CFB HOPX TMT1A IKBKE GPNMB PDE1A RBPMS S100A8 PSMD10 IFITM3 NID2 AHNAK2 RGCC LMO2 PLK2 RFTN1 ALDH1A1
SGCE MEIS1 YTHDF1 TNFSF4 TUBA1A AHSA1 PRKAR2B PMP22 KLF4 KRT23 OLFML2A PDE4B TNFAIP6 DUSP1 LAMA4 FCGBP KLF6 SERPINB9 DDX11 MGP ADAMDEC1 MBOAT7 DCN H2BC5 HMGCS1
SLC2A10 BST2 COL5A1 LIMA1 HSPH1 APOD LGALS3BP NLRP2 HLA-DQA1 OSBPL3 LOXL2 ZNF91 RAI14 HLA-DRB1 EHBP1 CLCA2 SIK1 AMPD3 YPEL5 MMP9 CD14 MFAP5 SPRED2 HSPA1A SLC18A1
KLF2 CEL THBS2 FOSB CRISP3 RGS1 TFAP2C FMO1 MACF1 LOX CD55 PDZD2 EGR2 NISCH MYO1C ACD SMYD3 WEE1 TSC22D1 ATP9A KANK1 HOXA5 TIA1 CLIP2 RECK
ITPKB SLC6A14 DIP2C PPM1F MVP LXN PNMA2 CXCL10 RGS13 TRIB2 AKAP12 KANK2 PILRB PDLIM4 BBOX1 GLDC DNAJA1 WWTR1 TSPO TNFAIP3 ZCCHC14 MORC4 HNRNPA3 ID2 CDKN1A
ATF3 BTG2 MBNL2 FMO2 ATP1A1 SERPINB2 PLK3 TARBP1 PLEKHS1 IGLL1 OBSL1 EPYC SOX9 CSGALNACT1 TIMP1 CCN2 PLOD2 ISLR MAN1C1 WIPI1 IL1RN ITIH5 TMCC1 IFITM2 DRAM1
MAP3K5 GLCE UBA7 ARHGAP29 ARHGEF6 HECA TNFSF10 PLXDC1 GSDME NEAT1 PXN F2RL1 COL3A1 CXCR4 BEX4 UBE2L6 GBP1 TUBB2A MYOF ZFP36 IL1B IRS1 CCL20 PLP2 TRIP6
CTSL IMPDH2 LIMS1 SRI ABCA8 BAALC LY96 H1-2 SOCS2 TPCN1 FTH1 OPTN EPRS1 HLA-DPA1 TSPYL5 PNMA8A DDX21 OXA1L TCEA2 NAGK SPRR2B DDX60 LRPPRC IER5 CYP26B1
CD164 SLC17A5 B2M GNG12 DHRS3 S100A7 RNH1 RAB40B IGFBP5 SERPINE2 CAMK2N1 ZKSCAN1 EHD2 PIK3R4 GRAMD2B PCGF2 APPBP2 ADAMTS5 KCNJ15 ASAH1 CA12 BHLHE41 HSPA9 HLA-DRA TCF7L1

Decreased expression (249):
RPS4Y1, EIF1AY, KDM5D, TGFBI, SORD, ANKRD49, SCGB1A1, RPA3, GALNT3, CADM1, SERPINA1, MMP7, NKX3-1, CDH1, KRT18, DMAC2L, SLC37A4, WIF1, CEP57, MAOA, COCH, EPCAM, GLB1L2, TMEM126B, IL17RB,
MAP2K6, TXNDC9, SCNN1A, ABHD4, ALOX5, CD8A, HPGD, THAP12, COTL1, LYPLA1, NELL2, MRE11, AKR1C3, DACH1, TIMM8B, CFD, ACTB, NCAPD3, PDGFC, CHEK1, E2F2, EPHX1, NDNF, DNAJC15, FERMT1,
NPTX2, TAGLN, ZNF589, ATP5MG, ETS1, HSPA8, SYT1, STEAP1, COXFA4, CCL18, CXADR, AQP3, AMIGO2, MYBPC1, CDC42EP3, CYB5A, SLC47A1, PON3, CASP8, CALB1, FGFR3, BIRC2, COMMD8, NFATC3, RASL11B,
ESRP1, PDZK1, ME2, RGS10, BAD, PLN, TNNC1, HYOU1, ACTC1, USP9Y, PTPN22, GUSBP3, ALAS2, PAGE4, MTMR2, ARG2, PLA2G2A, ZW10, PAK1, MIOS, GOLT1B, HMBS, RAB38, COQ8A, ZBTB18,
NAT1, REPS2, ACP5, SPINT2, RBBP8, PTPRN2, KLHL9, LDB3, ACAD8, ENDOD1, SC5D, PCOLCE2, EI24, MYH11, CCNB1, AHSP, IL27RA, DDX3Y, ATP1A2, MYRF, KBTBD11, MRPL48, STK26, ST14, TSPAN7,
ACTA1, F12, GZMB, SPA17, LCK, IGFBP4, YAP1, CANT1, IL32, PSMA6, GAD1, ARPP19, AXL, SPON2, TMEM14B, LSM5, PRELP, PUS3, IDH2, GCHFR, FRZB, CHFR, BEX1, BAMBI, KRT8,
KRT7, THBS4, RAMP1, ACTN2, TSPAN13, TMEM176A, S100A2, GDPD5, PDIA4, ENC1, APLP2, DES, TNS3, UGT8, POLR2D, CHGB, AGR2, CTSZ, SORBS2, SLC16A1, LRRC40, SPEN, OLFM4, PTPN4, RSL24D1,
POLR1D, SRPRA, NSL1, ACP3, PTPRO, AGTPBP1, MYO1B, ITGAE, RAB32, C1orf115, RAI2, HOMER1, POLR2G, EIF5, ACP6, SLCO1B3, PPP2R1B, CXCL12, KRT81, ICA1, SLC7A5, MYH2, AOC1, FKBP3, CUX2,
RAB20, HS3ST1, SIDT2, XCL1, BMP5, KIF1A, APOH, MBIP, CNIH1, EED, COX7B, SDHD, TPBG, ANAPC15, SRP9, WWC1, METTL5, GALNT11, ZBTB20, C1D, GGH, PITX3, CPA3, ERBB2, CES1,
SELENOP, PRR7, SIM2, MAD2L1, MAL, HILPDA, RNF125, ASCL1, SNX7, GAB2, FASTKD3, CKM, FOXG1, ATAD2, TTN, CDC73, MRPL57, STX18, LGR5, PAAF1, ENOPH1, NBEAL2, MARCHF1, COX6A2

Gene list: DHCR7
7-dehydrocholesterol reductase. This gene encodes an enzyme that removes the C(7-8) double bond in the B ring of sterols and catalyzes the conversion of 7-dehydrocholesterol to cholesterol. This gene is ubiquitously expressed and its transmembrane protein localizes to the endoplasmic reticulum membrane and nuclear outer membrane. Mutations in this gene cause Smith-Lemli-Opitz syndrome (SLOS); a syndrome that is metabolically characterized by reduced serum cholesterol levels and elevated serum 7-dehydrocholesterol levels and phenotypically characterized by mental retardation, facial dysmorphism, syndactyly of second and third toes, and holoprosencephaly in severe cases to minimal physical abnormalities and near-normal intelligence in mild cases. Alternative splicing results in multiple transcript variants that encode the same protein.[provided by RefSeq, Aug 2009] (NCBI Entrez Gene Database, 1717)
Link: https://ncbi.nlm.nih.gov/gene/1717
